EI-247
Homo sapiens, Enrichr library LINCS L1000 Chem Pert Consensus Sigs

Set type: genes differentially expressed after treatment with a drug or compound
Resource: https://maayanlab.cloud/sigcom-lincs/#/Download

Up-regulated or higher (248):
B4GALT5, CYB561, SRC, CYBB, AQP8, RTL8C, UBL3, CLNS1A, SRSF1, CENPE, AMACR, NGRN, PAX5, KCNJ16, SALL2, TCFL5, ZEB2, FLI1, NOVA1, TFEC, CANT1, STMN2, CHORDC1, ISG20L2, CYFIP1,
DHDDS, CALM3, ZNF432, SLC7A1, CBX5, CA12, KIF20A, SLC2A5, SMAD1, PLEKHB2, HMMR, NOTCH2, KPNA2, LONP2, SORBS1, THAP12, TRAPPC3, KIF4A, PODXL, CCNA2, HMGB3, PTPRN2, CKS2, HTATIP2, AP2M1,
CDC25A, RARRES1, DLGAP5, ZNF589, CCNE2, NOTCH1, DPP6, F3, GPATCH8, SCG3, LUC7L3, ABCC4, CRK, KCTD12, DLG5, HNRNPAB, SAMSN1, PRUNE2, LDHB, AIM2, SMCO4, APOLD1, RTN1, C3AR1, CYCS,
DLST, IRAK3, RUVBL2, MED1, UCHL1, AP5M1, CENPF, SMARCD1, HSPA1A, KLHDC10, FJX1, PSMD2, NUP62, PTTG1, RBM47, TCF4, POLR2H, TAF15, CTSZ, GIMAP4, CALML4, PARP2, MS4A6A, GTSE1, FTO,
TMEM168, PNMA8A, CX3CR1, HNRNPA0, MAFB, CDKN2C, SLC15A2, DDX39A, BSG, RPL10, SLC26A2, IQCK, SCG5, ZBTB1, CD86, CDC20, UBE2C, TBC1D16, GUCY1A1, BCL2, HSPD1, OLR1, ADCY7, TMEM164, ZNF331,
ATP6V1D, CYP1B1, IRS2, IRF8, SFRP4, FXR1, UCP2, LRRC59, SLC4A4, ARHGDIB, CCDC86, SLC1A3, RGS5, MT1E, ID3, MAOA, LAT2, EPB41L3, LAIR1, PTER, MFAP5, CHERP, CDKN3, GOLM1, GRIA1,
CRMP1, EFEMP1, KIF14, STUB1, MGLL, CD81, CDH17, SATB2, TOB2, PFKM, SFTPA2, AHSA1, EHF, APOBEC3B, RASA4, GBP1, ZBTB20, KLF9, SERPINB2, CHGB, CETN2, JMJD6, STAG3, PRC1, SYBU,
LTB, PSMD10, GABBR1, MXRA5, NAT1, EGFL6, HCLS1, RNASE6, NUSAP1, PLCE1, GALNT3, TCERG1, SNRPD1, BTK, RRM2, ADAMTS5, VPREB3, TARP, TPX2, AK1, SERP1, SLC1A1, UBE2S, CHD7, TENM4,
MS4A4A, CTBP2, ADCY2, ZNF423, SLC7A7, MARCKS, CLIC2, MAPK10, TMEM176B, PER1, TUBGCP3, TLR4, EXOSC4, SRP72, ADAMDEC1, PCGF2, HEPH, ARAP2, POSTN, MLXIP, ASPM, RNF44, RACGAP1, RAD23B, MRPS2,
HSPA8, DOCK2, FCGBP, VCAN, KBTBD11, TCEAL9, BIRC5, TIMM13, SEC23B, NEK2, CCND1, CA10, TIMP4, BAG3, TMEM97, RIN2, CHD9, ASCL1, ABCG2, HOXB6, MGP, CSTF2T, CEP55

Down-regulated or lower (244):
A2M, ABCC1, ABLIM1, ADCY9, ADM, AFP, AGTR1, AGXT, AHSG, AKR1C1, AKR1C2, AKR1C3, ALB, ALDH4A1, AMBP, AMDHD2, AMIGO2, APOA1, APOB, APOC3, APOH, APOM, AQP3, ASGR1, ASGR2,
ASL, ATP2B1, ATP6V0B, AZGP1, BPHL, BST2, CALML3, CAPN3, CARHSP1, CASP10, CAST, CD200, CD9, CDC37L1, CDKN1A, CDKN1C, CEACAM6, CFI, CHIC2, CHMP4A, CHN2, CIRBP, CLDN4, CLEC2B, CLPX,
CLU, COL14A1, COL18A1, COLEC11, CPA3, CRIP1, CRIP2, CSTA, CTSB, CX3CL1, CXCL3, CXCL8, CYB5R1, CYP17A1, CYP27A1, DCTD, DDIT3, DHCR24, DHRS2, DKK3, DLK1, DNAJA3, DSP, DUSP3, EEIG1,
EFNA1, EIF1AY, ELF3, ENPP1, ENPP2, EPHA2, EPHX1, ERMP1, ETS2, F2RL1, FABP4, FGFR3, FGG, FKBP1B, FNBP1, FOXG1, FST, FXYD3, FZD10, G0S2, GDF15, GMDS, GNAS, GPR37, GPX2,
GRHPR, GRN, GSTM3, GTPBP8, HBB, HEXB, HK2, HLA-B, HLA-C, HOMER1, HOOK2, HPD, HSD11B1, IFI30, IFI35, IFI6, IFITM1, IGFBP1, IL1RAP, INHBB, INSIG1, ITGAE, ITIH2, KAZN, KDM5D,
KLK6, KRT13, KRT14, KRT15, KRT16, KRT17, KRT23, KRT5, KRT6A, KRT6B, LAMP5, LGALS1, LGALS3, LGR5, LRP4, LY6E, LYPD3, LYZ, MARCKSL1, MBL2, METRN, MMP12, MMP7, MOXD1, MSLN,
MTERF3, MX2, MYH11, NFKB1, NFKBIA, NRGN, NSG1, OLFM4, PCK2, PCSK6, PECR, PEG3, PENK, PERP, PF4, PHLDA1, PIN1, PIPOX, PKP1, PLCB1, PLK2, PLPP2, POR, PPP1R15A, PTGS2,
PUF60, RAB21, RAB32, RAP1GAP, RBP1, RELB, RELN, RIPK4, RPS4Y1, RRAGD, RRAS2, S100A8, S100A9, S100P, SAT1, SCGB1D2, SCGB2A2, SCML1, SCUBE2, SDC1, SDS, SERPINA5, SERPINA7, SERPINB5, SERPINC1,
SERPIND1, SERPINE2, SERPINF1, SFN, SH3BGR, SHB, SLC38A2, SLC47A1, SLCO3A1, SLPI, SORT1, SOX4, SOX9, SPHK1, SPP1, SQSTM1, SREBF1, SST, STAR, SUPV3L1, SVIL, SYNJ2, SYT1, TACSTD2, TBX3,
TF, TFPI, TGFA, TGFBI, TIMP1, TIPARP, TLE5, TM4SF1, TMEM45A, TPSAB1, TPSB2, TRIM16, TRIM29, UGT2B28, VSNL1, WASF1, WFDC1, WNT5A, ZNF586
